Organism: Homo sapiens
Source: CM4AI KOLF21J CRISPRi Gene Perturbation Atlas, Harmonizome

Up-regulated genes (223):
EMX2, ISL1, IFFO1, RPEL1, LIPF, RSPH3, PTPRC, FOXG1, IGSF3, DHPS, TERB2, CIMAP1D, SDS, NAA11, TRPM3, DESI1, SUN3, DISP2, CCDC154, PON1, CORO1C, PLN, ZNF257, EDAR, NUP188,
PNOC, BRWD3, LYLDT1, FAM25G, HBG2, RAG2, ADAMDEC1, USP19, CDSN, PIK3C2A, MT1F, F11, CPB2, EPHB1, TAL1, PIWIL3, REELD1, GIMAP2, TBC1D3B, CCDC85B, SPDEF, COPB1, ALK, OR2D2, TYRP1,
SLC31A1, CPED1, MOBP, GDF6, IGFL3, SUN5, SYT15, THOP1, LOC122526780, EPX, JCHAIN, GSG1L2, PEAR1, HMX1, NLRP10, RLN3, CARNMT1, SMARCB1, CCDC38, GPD1, ZC3H12D, LRRC10B, DRD5, QRFP, GPAT2,
LCN15, APOBEC3H, PLAAT5, GOLGA7B, TBC1D28, SERPINB2, PIRT, PAX3, FBXO33, RAB1A, HMGB4, KLK7, UBE2G1, PRAP1, PMP2, ERVV-1, BTBD19, DENND2A, TMIGD1, SH3BP1, TBC1D26, MYO1B, KLHL6, GRXCR1, EFCAB3,
GRIPAP1, TECR, DSG4, GCKR, C19orf67, SCNN1B, CHRNA2, H3C14, TAS2R50, PLET1, MLANA, RIMS1, GOLGA8O, RASGRF1, MOS, TREML2, RERGL, ACE2, WNT11, ISL2, TERB1, GPRC5D, SLC6A19, EEF1AKMT3, EIF4E1B,
CXCR6, LPA, OR2L5, MS4A13, MAGEA2, PLG, C11orf87, DYDC1, MAP4K3, SLC25A34, SYCN, CBY2, CA5A, STING1, FAM81B, PITX1, TOPAZ1, CCDC152, MAP4K4, CLIC3, TMEM184A, ZEB2, UTS2B, MAB21L1, FOLR2,
APOL5, FAM187B, GRXCR2, RNF25, SOFU1, MIS12, TRIM60, TTC16, ADAM12, METTL25, LY6K, RGCC, OLAH, KCNC2, GREM1, RPAP1, ZSWIM1, NEK9, FOXA2, ROPN1L, MBD2, SIGLEC1, DCLK2, GPR83, LGALS7,
ENKUR, SHCBP1L, CYP1A1, HHIPL2, SLC38A8, LRRC3, P2RY2, S100Z, SPACA7, HES3, PTPN20, FOXD1, IL21R, SLC39A12, SPATA31H1, UBN2, OR52P1, OOSP3, FABP1, CAMKMT, ZNF503, APOA2, ABCC11, CRYBA1, CXCL1,
CD177, PNMA6F, FAM156B, TMEM235, EDDM3B, PLA2G5, TSPAN19, HKDC1, PCDH12, GMFG, RPS28, CASP4, H2BK1, MAGEA4, TESPA1, NEUROD4, THPO, AGAP2, PEX19, PCDHGA9, COMTD1, CEBPE, KMT2D

Silenced gene: RINL
